# Chip-Seq Foxp1 Foxp3 Coordinates GSE121279 1

Organism: Mus musculus
Source: Enrichr library RNAseq Automatic GEO Signatures Mouse
Set type: genes differentially expressed between conditions of a GEO RNA-seq study

Up-regulated or higher (250):
1700025G04Rik, 4930453N24Rik, 4930523C07Rik, Ablim1, AC109138.1, Acp5, Acvr1b, Acvrl1, Ada, Adcy6, Add3, Afap1, Agk, AIM1, Ampd1, Arap2, Arhgap15, Arhgef1, Arhgef10, Arid3b, As3mt, Bach2, BC106179, Bcat2, Bcl2,
Bicdl1, Bin2, Birc3, C1galt1, Carns1, Casp8, Cast, Ccdc22, Ccnd3, Cd247, Cd53, Cdh23, Cep57l1, Cers6, Chst10, Clcf1, Cltb, Cmah, Coro1a, Crlf3, Cyp2d22, Cytip, Cyth1, Dapk1, Daxx, Dcun1d2,
Ddx5, Def6, Dgka, Dnm2, Dph5, Drc1, Dusp11, Eeig1, Enpp4, Epb41l2, Ephb6, Etnk1, Ets2, Etv3, Evl, Ezr, Fas, Fbxl22, Flt3l, Foxn3, Foxp1, Frat2, G0s2, Gabrr2, Galnt10,
Galnt6, Gimap4, Glt8d2, Gm11346, Gm12490, Gm14125, Gm4956, Gpr146, Grifin, Grk6, Gsta4, Gucd1, H2-T10, H2-T22, H2-T24, Hacl2, Heca, Hvcn1, Ifit1bl1, Ifit2, Ifnar1, Ifngr2, Ift80, Igf2r, Igtp,
Ikbke, Il17ra, Il4ra, Impdh1, Itih5, Kbtbd2, Kcnh3, Kifc5b, Klf2, Klf3, Klf7, Kras, Kri1, Larp1, Lef1, Lpp, Lta4h, Mapk11, Marchf7, Mars2, Mbnl3, Mcl1, Mcmbp, Mcub, Mef2a,
Mfhas1, Mindy2, Ms4a4b, Mxd1, Mylip, Myo5c, Myo6, Nabp1, Ndfip2, Ndrg2, Nedd4l, Npc2, Nrros, Nsd3, Ntn4, Oas2, Id3, Osbpl9, Otud1, Otulinl, Pag1, Pde4d, Pdlim1, Pecam1, Phf11c,
Pik3cd, Pik3r1, Pik3r5, Pitpnc1, Ppm1b, Ppp2r5a, Prkcq, Prkd2, Ptp4a3, Pvr, Rab3ip, Ranbp9, Rap1b, Rasa2, Rasa3, Rasgrp1, Rasgrp2, Rasl11b, Rbms1, Rcn1, Relt, Rgl2, Rhoa, Ripor2, Rmnd1,
Rnf114, Rnf130, Rras2, Rreb1, S1pr1, S1pr4, Satb1, Sbk1, Scarb2, Scml4, Sell, Selp, Selplg, Sema4a, Sfn, Sipa1l2, Slc17a9, Slc25a25, Slc30a7, Slc35d1, Slc38a2, Slc44a2, Slc49a4, Slfn5, Smad4,
Smc6, Smchd1, Smurf2, Snx18, Spice1, Sptan1, Add1, St3gal4, Stk38, Tanc1, Tapt1, Tbc1d1, Tbc1d15, Tgtp1, Tle1, Tmem121b, Tmem123, Tnfaip8l1, Tpm3, Traf4, Trbv12-1, Treml2, Trib2, Trim12a, Trpc4ap,
Tsc22d3, Tsnax, Tspan32, Ttc13, Tuba4a, Tubb2a, Tubb2b, Twf2, Txk, Ubac2, Ube2d1, Ublcp1, Ugcg, Usp18, Usp22, Vav1, Vps37b, Wdr72, Wdr82, Zbp1, Zfp1001, Zfp1002, Zfp2, Zfp652

Down-regulated or lower (250):
Abhd4 Acvr2a Aebp2 Aldh5a1 Ankrd29 Ankrd6 Antxr2 Anxa1 Anxa2 Aplp1 Apobec3 Areg Arnt2 Asb2 Asns Atosb Atp2b4 Atp6v0d2 Atxn1 B4galnt4 Bace2 Bcl2a1b Bcl2a1d Bhlhe40 Bmp7
Casp1 Casp4 Cass4 Cc2d2a Ccdc80 Ccl1 Ccl5 Ccn4 Ccr2 Ccr3 Ccr6 Ccr8 Cd320 Cd38 Cd44 Cd74 Cd82 Cdc42bpb Cdc42ep3 Cdkn2c Cebpa Cela1 Cep15 Ces2d-ps Cfap418
Chn2 Chst2 Cibar1 Ckb Cldnd1 Ccr4 Cpq CR936839.1 Crlf2 Csf2ra Ctla2a Ctla2b Ctsb Cxcl10 Cxcl2 Cxcr3 Cxcr6 Dcun1d4 Dipk1b Dipk1c Dipk2a Dkkl1 Dlg5 Dtx3 Eea1
Efhd2 Hlf Epdr1 Evi2a Evi2b Fam110a Fam241b Farp1 Fcrl1 Fkbp5 Fut7 Galm Gcat Gcnt1 Rgs16 Gemin8 Glrx Gm17764 Gm6637 Gna15 Gng2 Gpr25 Gpr68 Gprin3 Grn
Gstt2 Gucy2g H1f0 Hnrnpll Cpd Hrh4 Icos Id2 Ide Ifitm2 Igfbp7 Igsf9b Il12rb1 Il18rap Il1r2 Il23r Il4 Il9r Irf8 Itga1 Itga2 Itgae Itgb1 Itgb5 Jdp2
Kctd17 Klk1b27 Klrb1c Krt83 Lax1 Lgals3 Lgalsl Lilrb4a Lilrb4b Litaf Lman1 Lpar6 Lpxn Ltb4r1 Lxn Maf Maged1 Map7d1 Mapre2 Mapre3 Marchf3 Marcksl1 Mcm6 Mdfic Mid2
Mif4gd Misp3 Mki67 Mmp25 Mmp9 Mms22l Mxd4 Myadm Myo1f Nav2 Nebl Nhsl2 Niban1 Niban2 Nmur1 Nr1d1 Nrn1 Nrp1 Nsd2 Nsmaf Nucb2 Odc1 Osbpl3 Paqr4 Pdcd1
Pdcd1lg2 Pdzk1ip1 Penk Pgam1 Plcb4 Plekhb2 Plekhg3 Plekho2 Plod2 Plpp1 Plscr1 Podnl1 Ppic Ptpn22 Pvrig Rab19 Rai14 Rap1gap2 Rapsn Rilpl2 Rnase4 Rnf125 Rundc3b Runx3 Ryk
S100a10 S100a11 S100a4 S100a6 Sack1g Samd11 Scly Scpep1 Selenom Sema4f Sema6d Sh2d1a Sh3bgrl Slc2a6 Slc43a3 Slc66a3 Slc75a1 Slc7a10 Smyd5 Sntb2 Spry1 Srgn Srxn1 St6galnac6 Syne2
Syt11 Tigit Timp2 Tk1 Tktl1 Tmem141 Tmem154 Tmem38b Tmem51 Tmigd1 Tmt1a Tnfaip8 Tnfsf11 Tnfsf14 Tox2 Tpi1 Tspan31 Ttc39c Ubl3 Unc119 Unc119b Vmp1 Xkr6 Ybx3 Zdhhc2

Study: GSE121279
